# CRCGN017_MCF10A.TP53.M_24H:N20

Organism: Homo sapiens
Source: Harmonizome dataset Carcinogenome Chemical Perturbation Carcinogenicity Signatures
Set type: small molecule perturbation
Association: gene-small molecule perturbation associations by differential expression of gene following small molecule perturbation
Measurement: gene expression by L1000 assay

trisodium 5-oxo-1-(4-sulfonatophenyl)-4-[(e)-(4-sulfonatophenyl)diazenyl]-2,5-dihydro-1h-pyrazole-3-carboxylate 33.62 um perturbation at 24 h in MCF10A.TP53.M (Carcinogenome)

Increased expression (13):
- CIAO3 (cytosolic iron-sulfur assembly component 3)
- INTS3 (integrator complex subunit 3)
- STK10 (serine/threonine kinase 10)
- CXCR4 (C-X-C motif chemokine receptor 4)
- SKA1 (spindle and kinetochore associated complex subunit 1)
- INPP5F (inositol polyphosphate-5-phosphatase F)
- POU4F1 (POU class 4 homeobox 1)
- HNRNPM (heterogeneous nuclear ribonucleoprotein M)
- MPDU1 (mannose-P-dolichol utilization defect 1)
- DDX27 (DEAD-box helicase 27)
- KIF11 (kinesin family member 11)
- SLCO1B3 (solute carrier organic anion transporter family member 1B3)
- DNAJC7 (DnaJ heat shock protein family (Hsp40) member C7)

Decreased expression (37):
TIMM9, CDC20, TUBB6, IARS2, LYPLA1, NSDHL, ANXA2, EXOSC4, LY86, HSPA1A, LOC124907090, BTK, LGALS1, ACTR10, PIH1D1, KANSL1, MSMO1, RCOR3, SOCS4, CDKN3, TMEM187, EMC9, RBMX2, DDX19B, RPL10L,
PAX6, CR2, REXO5, PRELID3A, RWDD2B, PIP5K1B, RPS6KC1, ZNF26, PPP2R2A, CT55, GRN, GLRX2
